Organism: Homo sapiens
Source: Harmonizome dataset CMAP Signatures of Differentially Expressed Genes for Small Molecules
Set type: small molecule perturbation
Association: gene-small molecule associations by differential expression of gene following small molecule perturbation
Measurement: gene expression by microarray

Increased expression (96):
- ABCA2 (ATP binding cassette subfamily A member 2)
- ADAM22 (ADAM metallopeptidase domain 22)
- ADCK2 (aarF domain containing kinase 2)
- ADGRB2 (adhesion G protein-coupled receptor B2)
- ARC (activity regulated cytoskeleton associated protein)
- ATF3 (activating transcription factor 3)
- CCL19 (C-C motif chemokine ligand 19)
- CCL20 (C-C motif chemokine ligand 20)
- CCNO (cyclin O)
- CDKN1C (cyclin dependent kinase inhibitor 1C)
- CLCN6 (Cl-/H+ antiporter 6)
- CTDSPL (CTD small phosphatase like)
- CXCL1 (C-X-C motif chemokine ligand 1)
- CXCL2 (C-X-C motif chemokine ligand 2)
- CXCL3 (C-X-C motif chemokine ligand 3)
- CXCL8 (C-X-C motif chemokine ligand 8)
- DBF4B (DBF4B-CDC7 kinase regulatory subunit)
- DCC (DCC netrin 1 receptor)
- DCLK2 (doublecortin like kinase 2)
- DDIT3 (DNA damage inducible transcript 3)
- DHX34 (DExH-box helicase 34)
- DMP1 (dentin matrix acidic phosphoprotein 1)
- DNAJB9 (DnaJ heat shock protein family (Hsp40) member B9)
- DNAJC3 (DnaJ heat shock protein family (Hsp40) member C3)
- DUSP1 (dual specificity phosphatase 1)
- EFNB3 (ephrin B3)
- EGR1 (early growth response 1)
- FABP3 (fatty acid binding protein 3)
- FLJ11292
- FLT3LG (fms related receptor tyrosine kinase 3 ligand)
- FOS (Fos proto-oncogene, AP-1 transcription factor subunit)
- GADD45B (growth arrest and DNA damage inducible beta)
- HERPUD1 (homocysteine inducible ER protein with ubiquitin like domain 1)
- HMOX1 (heme oxygenase 1)
- HOXC5 (homeobox C5)
- ICAM1 (intercellular adhesion molecule 1)
- IFIT1 (interferon induced protein with tetratricopeptide repeats 1)
- IFIT2 (interferon induced protein with tetratricopeptide repeats 2)
- IFIT3 (interferon induced protein with tetratricopeptide repeats 3)
- IFNB1 (interferon beta 1)
- IL37 (interleukin 37)
- IL6 (interleukin 6)
- IRF2BP1 (interferon regulatory factor 2 binding protein 1)
- ITIH2 (inter-alpha-trypsin inhibitor heavy chain 2)
- JUN (Jun proto-oncogene, AP-1 transcription factor subunit)
- JUNB (JunB proto-oncogene, AP-1 transcription factor subunit)
- KLF13 (KLF transcription factor 13)
- KRT17 (keratin 17)
- KRT34 (keratin 34)
- LILRB3 (leukocyte immunoglobulin like receptor B3)
- LINC00652 (long independently transcribed non-coding RNA 652)
- LOC100287387 (uncharacterized LOC100287387)
- LRRK1 (leucine rich repeat kinase 1)
- MMP14 (matrix metallopeptidase 14)
- MPO (myeloperoxidase)
- MT1E (metallothionein 1E)
- MT1F (metallothionein 1F)
- MT1H (metallothionein 1H)
- MT1HL1 (metallothionein 1H like 1)
- MT1M (metallothionein 1M)
- MT1X (metallothionein 1X)
- MUC5AC (mucin 5AC, oligomeric mucus/gel-forming)
- NEU3 (neuraminidase 3)
- NHERF2 (NHERF family PDZ scaffold protein 2)
- NOX1 (NADPH oxidase 1)
- NPR1 (natriuretic peptide receptor 1)
- NR4A2 (nuclear receptor subfamily 4 group A member 2)
- OASL (2'-5'-oligoadenylate synthetase like)
- PCDHGA11 (protocadherin gamma subfamily A, 11)
- PDE4B (phosphodiesterase 4B)
- PIGR (polymeric immunoglobulin receptor)
- PMAIP1 (phorbol-12-myristate-13-acetate-induced protein 1)
- PPP1R15A (protein phosphatase 1 regulatory subunit 15A)
- PTGS2 (prostaglandin-endoperoxide synthase 2)
- PTPRCAP (protein tyrosine phosphatase receptor type C associated protein)
- PTPRR (protein tyrosine phosphatase receptor type R)
- RABEP2 (rabaptin, RAB GTPase binding effector protein 2)
- RAD50 (RAD50 double strand break repair protein)
- RIC3 (RIC3 acetylcholine receptor chaperone)
- RIGI (RNA sensor RIG-I)
- RND1 (Rho family GTPase 1)
- SARM1 (sterile alpha and TIR motif containing 1)
- SEC24D (SEC24 homolog D, COPII component)
- SLC22A6 (solute carrier family 22 member 6)
- SLC30A1 (solute carrier family 30 member 1)
- SNCA (synuclein alpha)
- SPATA6L (spermatogenesis associated 6 like)
- TBX2 (T-box transcription factor 2)
- TGFB2 (transforming growth factor beta 2)
- THSD7A (thrombospondin type 1 domain containing 7A)
- TLX2 (T cell leukemia homeobox 2)
- TMPRSS4 (transmembrane serine protease 4)
- TNFAIP3 (TNF alpha induced protein 3)
- ZC3HAV1 (zinc finger CCCH-type containing, antiviral 1)
- ZFP36 (ZFP36 zinc finger CCCH-type)
- ZNF165 (zinc finger protein 165)

Decreased expression (98):
- B3GALT4 (beta-1,3-galactosyltransferase 4)
- CHRNA5 (cholinergic receptor nicotinic alpha 5 subunit)
- B4GALNT1 (beta-1,4-N-acetyl-galactosaminyltransferase 1)
- ERN2 (endoplasmic reticulum to nucleus signaling 2)
- PRSS22 (serine protease 22)
- MRPL52 (mitochondrial ribosomal protein L52)
- CATSPERZ (catsper channel auxiliary subunit zeta)
- KCNS3 (potassium voltage-gated channel modifier subfamily S member 3)
- MFSD6 (major facilitator superfamily domain containing 6)
- BRINP2 (BMP/retinoic acid inducible neural specific 2)
- THRAP3 (thyroid hormone receptor associated protein 3)
- AOC2 (amine oxidase copper containing 2)
- RASSF2 (Ras association domain family member 2)
- COLGALT2 (collagen beta(1-O)galactosyltransferase 2)
- AGO4 (argonaute RISC component 4)
- THBS3 (thrombospondin 3)
- FMO4 (flavin containing dimethylaniline monoxygenase 4)
- LYPLA2P1 (LYPLA2 pseudogene 1)
- CST1 (cystatin SN)
- MYO1F (myosin IF)
- IL1RAPL2 (interleukin 1 receptor accessory protein like 2)
- ROM1 (retinal outer segment membrane protein 1)
- FKBP1B (FKBP prolyl isomerase 1B)
- JHY (junctional cadherin complex regulator)
- C1orf56 (chromosome 1 open reading frame 56)
- TGFBI (transforming growth factor beta induced)
- USP19 (ubiquitin specific peptidase 19)
- MCTP2 (multiple C2 and transmembrane domain containing 2)
- KRT37 (keratin 37)
- PREX2 (phosphatidylinositol-3,4,5-trisphosphate dependent Rac exchange factor 2)
- LY6G6C (lymphocyte antigen 6 family member G6C)
- SARS2 (seryl-tRNA synthetase 2, mitochondrial)
- ANXA2P1 (annexin A2 pseudogene 1)
- ANKFY1 (ankyrin repeat and FYVE domain containing 1)
- EMSY (EMSY transcriptional repressor, BRCA2 interacting)
- ZNF76 (zinc finger protein 76)
- MOCS3 (molybdenum cofactor synthesis 3)
- RIBC2 (RIB43A domain with coiled-coils 2)
- MXD3 (MAX dimerization protein 3)
- TM6SF1 (transmembrane 6 superfamily member 1)
- MTSS2 (MTSS I-BAR domain containing 2)
- TLR2 (toll like receptor 2)
- ZNF141 (zinc finger protein 141)
- GALNT14 (polypeptide N-acetylgalactosaminyltransferase 14)
- KCNMB4 (potassium calcium-activated channel subfamily M regulatory beta subunit 4)
- ZNF480 (zinc finger protein 480)
- CARMIL1 (capping protein regulator and myosin 1 linker 1)
- LOC202181
- C14orf93 (chromosome 14 open reading frame 93)
- NPY1R (neuropeptide Y receptor Y1)
- FRS3 (fibroblast growth factor receptor substrate 3)
- KLC2 (kinesin light chain 2)
- ATAD5 (ATPase family AAA domain containing 5)
- INO80D (INO80 complex subunit D)
- MDFI (MyoD family inhibitor)
- GRAMD1C (GRAM domain containing 1C)
- SAYSD1 (SAYSVFN motif domain containing 1)
- NACC2 (NACC family member 2)
- SUOX (sulfite oxidase)
- RPH3A (rabphilin 3A)
- TMEM120B (transmembrane protein 120B)
- OPRPN (opiorphin prepropeptide)
- EDIL3 (EGF like and discoidin domains 3)
- NME5 (NME/NM23 family member 5)
- RRAGB (Ras related GTP binding B)
- FOXN2 (forkhead box N2)
- ALKBH4 (alkB homolog 4, lysine demethylase)
- LOC257152
- NOD1 (nucleotide binding oligomerization domain containing 1)
- TMEM121 (transmembrane protein 121)
- CBL (Cbl proto-oncogene)
- ZNF253 (zinc finger protein 253)
- SCN1B (sodium voltage-gated channel beta subunit 1)
- DENND4A (DENN domain containing 4A)
- DUSP8 (dual specificity phosphatase 8)
- ARHGEF26 (Rho guanine nucleotide exchange factor 26)
- ITK (IL2 inducible T cell kinase)
- ETNK2 (ethanolamine kinase 2)
- KRT75 (keratin 75)
- OSMR (oncostatin M receptor)
- MTRF1 (mitochondrial translation release factor 1)
- VN1R1 (vomeronasal 1 receptor 1)
- NPIPB15 (nuclear pore complex interacting protein family member B15)
- LAMC3 (laminin subunit gamma 3)
- MEGF8 (multiple EGF like domains 8)
- COQ4 (coenzyme Q4)
- TNFRSF13B (TNF receptor superfamily member 13B)
- RECQL4 (RecQ like helicase 4)
- SULT1B1 (sulfotransferase family 1B member 1)
- HSF2BP (heat shock transcription factor 2 binding protein)
- B3GNT3 (UDP-GlcNAc:betaGal beta-1,3-N-acetylglucosaminyltransferase 3)
- CPLANE1 (ciliogenesis and planar polarity effector complex subunit 1)
- FAM184A (family with sequence similarity 184 member A)
- H2AC18 (H2A clustered histone 18)
- SCML2 (Scm polycomb group protein like 2)
- MCC (MCC regulator of Wnt signaling pathway)
- ZNF219 (zinc finger protein 219)
- PPIP5K1 (diphosphoinositol pentakisphosphate kinase 1)

Gene list: suloctidil-6675
